Organism: Mus musculus
Source: Enrichr library RummaGEO DrugPerturbations 2025
Set type: genes differentially expressed after treatment with a drug or compound
Resource: https://rummageo.com/

Up-regulated or higher (23):
Dtx3, Bhlhe22, Htatip2, Ctsd, Sall1, Ppp1r36, Rnf144a, Gata6, Pkib, Lratd2, Dusp18, Tekt5, Erfe, Napsa, Chka, Spata6, Cald1, Gucy2c, Tyr, Dock7, Zbtb37, Prss16, Slc26a1

Down-regulated or lower (16):
Arid5b, Arpp21, Cd2, Ces4a, Cfap100, Gna14, Hdgfl1, Lad1, Lrpprc, Pdhx, Phlda1, Prrt4, Serpina12, Slc16a11, Slc1a2, Slc22a3

Set: GSE169155 6 V 4 ACETAMINOPHEN MOUSE
Study: GSE169155
